NVP-BHG712_SW480
Homo sapiens, Harmonizome dataset Tahoe Therapeutics Tahoe 100M Perturbation Atlas

NVP-BHG712 perturbation in SW480 cell line (Tahoe Therapeutics)

Set type: drug perturbation
Association: gene-drug perturbation associations by differential expression of gene following drug perturbation
Measurement: gene expression by RNA-seq

Increased expression (100):
- PLEC (plectin)
- NKD1 (NKD inhibitor of Wnt signaling pathway 1)
- CCND1 (cyclin D1)
- INTS6 (integrator complex subunit 6)
- SAMD4A (sterile alpha motif domain containing 4A)
- BACE2 (beta-secretase 2)
- CDH13 (cadherin 13)
- WWOX (WW domain containing oxidoreductase)
- RPL35A (ribosomal protein L35a)
- ASPH (aspartate beta-hydroxylase)
- VCL (vinculin)
- HSPA8 (heat shock protein family A (Hsp70) member 8)
- RAD51B (RAD51 paralog B)
- AGAP1 (ArfGAP with GTPase domain, ankyrin repeat and PH domain 1)
- RPL37A (ribosomal protein L37a)
- HIVEP2 (HIVEP zinc finger 2)
- NAV2 (neuron navigator 2)
- ACTN1 (actinin alpha 1)
- HDAC4 (histone deacetylase 4)
- CHST11 (carbohydrate sulfotransferase 11)
- SDK1 (sidekick cell adhesion molecule 1)
- TNS3 (tensin 3)
- ANO1 (anoctamin 1)
- PCDH9 (protocadherin 9)
- NTSR1 (neurotensin receptor 1)
- EGFR (epidermal growth factor receptor)
- RPS12 (ribosomal protein S12)
- TIMP2 (TIMP metallopeptidase inhibitor 2)
- CDHR3 (cadherin related family member 3)
- LPP (LIM domain containing preferred translocation partner in lipoma)
- SMAD3 (SMAD family member 3)
- CD44 (CD44 molecule (IN blood group))
- IMMP2L (inner mitochondrial membrane peptidase subunit 2)
- EIF4H (eukaryotic translation initiation factor 4H)
- FLNB (filamin B)
- ANXA2 (annexin A2)
- MPRIP (myosin phosphatase Rho interacting protein)
- COBL (cordon-bleu WH2 repeat protein)
- ITGA3 (integrin subunit alpha 3)
- RPS17 (ribosomal protein S17)
- NPAS2 (neuronal PAS domain protein 2)
- IGF2 (insulin like growth factor 2)
- DDX5 (DEAD-box helicase 5)
- DOCK9 (dedicator of cytokinesis 9)
- SPTAN1 (spectrin alpha, non-erythrocytic 1)
- FRMD5 (FERM domain containing 5)
- SLC5A3 (solute carrier family 5 member 3)
- BCAR3 (BCAR3 adaptor protein, NSP family member)
- LRMDA (leucine rich melanocyte differentiation associated)
- RPL3 (ribosomal protein L3)
- MYH9 (myosin heavy chain 9)
- EXOC4 (exocyst complex component 4)
- PMEPA1 (prostate transmembrane protein, androgen induced 1)
- CUL4A (cullin 4A)
- FAT1 (FAT atypical cadherin 1)
- FLNA (filamin A)
- AHNAK2 (AHNAK nucleoprotein 2)
- HUWE1 (HECT, UBA and WWE domain containing E3 ubiquitin protein ligase 1)
- CLSTN2 (calsyntenin 2)
- EPHB2 (EPH receptor B2)
- RBP1 (retinol binding protein 1)
- CMIP (c-Maf inducing protein)
- SQSTM1 (sequestosome 1)
- TBC1D4 (TBC1 domain family member 4)
- UBAP2 (ubiquitin associated protein 2)
- IGF1R (insulin like growth factor 1 receptor)
- ATXN7L1 (ataxin 7 like 1)
- EXT1 (exostosin glycosyltransferase 1)
- DOCK5 (dedicator of cytokinesis 5)
- ANXA3 (annexin A3)
- GALNT18 (polypeptide N-acetylgalactosaminyltransferase 18)
- NCOR2 (nuclear receptor corepressor 2)
- PITPNC1 (phosphatidylinositol transfer protein cytoplasmic 1)
- DNAJC5 (DnaJ heat shock protein family (Hsp40) member C5)
- FHIT (fragile histidine triad diadenosine triphosphatase)
- RPH3AL (rabphilin 3A like (without C2 domains))
- ABTB2 (ankyrin repeat and BTB domain containing 2)
- UBASH3B (ubiquitin associated and SH3 domain containing B)
- SMURF2 (SMAD specific E3 ubiquitin protein ligase 2)
- PPP1R15A (protein phosphatase 1 regulatory subunit 15A)
- GLI3 (GLI family zinc finger 3)
- SET (SET nuclear proto-oncogene)
- DST (dystonin)
- ABR (ABR activator of RhoGEF and GTPase)
- GULP1 (GULP PTB domain containing engulfment adaptor 1)
- CNKSR3 (CNKSR family member 3)
- CAVIN1 (caveolae associated protein 1)
- RNF213 (ring finger protein 213)
- TPT1 (tumor protein, translationally-controlled 1)
- DYNC1H1 (dynein cytoplasmic 1 heavy chain 1)
- TRAPPC9 (trafficking protein particle complex subunit 9)
- ARHGEF3 (Rho guanine nucleotide exchange factor 3)
- PDLIM5 (PDZ and LIM domain 5)
- SEPTIN9 (septin 9)
- RPS3 (ribosomal protein S3)
- ARHGAP23 (Rho GTPase activating protein 23)
- PPL (periplakin)
- PHLDB2 (pleckstrin homology like domain family B member 2)
- ZNF704 (zinc finger protein 704)
- SHB (SH2 domain containing adaptor protein B)

Decreased expression (100):
- GAPDH (glyceraldehyde-3-phosphate dehydrogenase)
- PABPC1 (poly(A) binding protein cytoplasmic 1)
- HSP90B1 (heat shock protein 90 beta family member 1)
- PGK1 (phosphoglycerate kinase 1)
- TMSB10 (thymosin beta 10)
- TOP2A (DNA topoisomerase II alpha)
- ETNK1 (ethanolamine kinase 1)
- RBM39 (RNA binding motif protein 39)
- KRT8 (keratin 8)
- PTMA (prothymosin alpha)
- ANLN (anillin, actin binding protein)
- POLR2A (RNA polymerase II subunit A)
- PHLDA1 (pleckstrin homology like domain family A member 1)
- SLC2A3 (solute carrier family 2 member 3)
- ESYT2 (extended synaptotagmin 2)
- P4HA1 (prolyl 4-hydroxylase subunit alpha 1)
- PDGFA (platelet derived growth factor subunit A)
- JMJD1C (jumonji domain containing 1C)
- MORF4L2 (mortality factor 4 like 2)
- SMC4 (structural maintenance of chromosomes 4)
- ZNF292 (zinc finger protein 292)
- SETD5 (SET domain containing 5)
- KMT2E (lysine methyltransferase 2E (inactive))
- ROBO1 (roundabout guidance receptor 1)
- RPS6 (ribosomal protein S6)
- OXR1 (oxidation resistance 1)
- DIAPH3 (diaphanous related formin 3)
- UBA6 (ubiquitin like modifier activating enzyme 6)
- TMEM123 (transmembrane protein 123)
- GOLGA4 (golgin A4)
- PCBP2 (poly(rC) binding protein 2)
- BIRC6 (baculoviral IAP repeat containing 6)
- PFN1 (profilin 1)
- EIF4A1 (eukaryotic translation initiation factor 4A1)
- SNX9 (sorting nexin 9)
- PERP (p53 apoptosis effector related to PMP22)
- RICTOR (RPTOR independent companion of MTOR complex 2)
- ABHD2 (abhydrolase domain containing 2, acylglycerol lipase)
- HSP90AB1 (heat shock protein 90 alpha family class B member 1)
- VMP1 (vacuole membrane protein 1)
- WDFY2 (WD repeat and FYVE domain containing 2)
- GARS1 (glycyl-tRNA synthetase 1)
- KMT2C (lysine methyltransferase 2C)
- GBE1 (1,4-alpha-glucan branching enzyme 1)
- AP3B1 (adaptor related protein complex 3 subunit beta 1)
- BRWD3 (bromodomain and WD repeat domain containing 3)
- EGR1 (early growth response 1)
- ARF4 (ARF GTPase 4)
- LUC7L3 (LUC7 like 3 pre-mRNA splicing factor)
- ARID4B (AT-rich interaction domain 4B)
- ARHGEF12 (Rho guanine nucleotide exchange factor 12)
- SBF2 (SET binding factor 2)
- RPS24 (ribosomal protein S24)
- PROX1 (prospero homeobox 1)
- USP34 (ubiquitin specific peptidase 34)
- ZMYM2 (zinc finger MYM-type containing 2)
- RPL32 (ribosomal protein L32)
- DLG1 (discs large MAGUK scaffold protein 1)
- TUBA1B (tubulin alpha 1b)
- PAN3 (poly(A) specific ribonuclease subunit PAN3)
- TXNIP (thioredoxin interacting protein)
- H1-0 (H1.0 linker histone)
- RLF (RLF zinc finger)
- PPFIBP1 (PPFIB scaffold protein 1)
- HMGA1 (high mobility group AT-hook 1)
- THOC2 (THO complex subunit 2)
- P4HB (prolyl 4-hydroxylase subunit beta)
- CD46 (CD46 molecule)
- NPM1 (nucleophosmin 1)
- TMEM41B (transmembrane protein 41B)
- CDKAL1 (CDKAL1 threonylcarbamoyladenosine tRNA methylthiotransferase)
- WASF2 (WASP family member 2)
- PIBF1 (progesterone immunomodulatory binding factor 1)
- NUP58 (nucleoporin 58)
- EIF1 (eukaryotic translation initiation factor 1)
- FYN (FYN proto-oncogene, Src family tyrosine kinase)
- SEMA3A (semaphorin 3A)
- DDIT4 (DNA damage inducible transcript 4)
- NF1 (neurofibromin 1)
- RPLP0 (ribosomal protein lateral stalk subunit P0)
- NUCKS1 (nuclear casein kinase and cyclin dependent kinase substrate 1)
- MIS18BP1 (MIS18 binding protein 1)
- ERRFI1 (ERBB receptor feedback inhibitor 1)
- NIPBL (NIPBL cohesin loading factor)
- CTNNB1 (catenin beta 1)
- TM9SF3 (transmembrane 9 superfamily member 3)
- CEMIP2 (cell migration inducing hyaluronidase 2)
- KHDRBS1 (KH RNA binding domain containing, signal transduction associated 1)
- OGA (O-GlcNAcase)
- KRT18 (keratin 18)
- ACTR2 (actin related protein 2)
- ITGA6 (integrin subunit alpha 6)
- PIK3C2A (phosphatidylinositol-4-phosphate 3-kinase catalytic subunit type 2 alpha)
- HELZ (helicase with zinc finger)
- GLG1 (golgi glycoprotein 1)
- CCNL1 (cyclin L1)
- NT5C3A (5'-nucleotidase, cytosolic IIIA)
- PDE8A (phosphodiesterase 8A)
- LOC102724023 (glutamine amidotransferase class 1 domain containing 3B)
- RBPJ (recombination signal binding protein for immunoglobulin kappa J region)
